Organism: Homo sapiens
Source: Enrichr library RummaGEO DrugPerturbations 2025
Set type: genes differentially expressed after treatment with a drug or compound
Resource: https://rummageo.com/

Up-regulated or higher (463):
FRMD6, TIMM10B, PLA2R1, ARL6IP1, SOCS2, PPP3CA, NCK2, HEXA, CHST3, SNX9, CRABP2, ASRGL1, CLIC1, RNF181, FANK1, MELK, DNAJB11, CYP27C1, ZNF43, WNT7B, TMSB15B, RAB5IF, HIF1AN, SNRPC, NTAN1,
ECHDC3, TUFT1, ATP5PD, SLC35B3, PLK2, A4GNT, MYO5C, EZR, TMEM14C, CLDN1, POLA2, C6orf89, ATP6V1E1, ANAPC13, IFFO2, CD59, HEBP2, CFH, GLYR1, KIFC1, RFLNB, MAGT1, UBE2C, RER1, CD164,
EEPD1, NDUFA6, ILK, GCNT2, TRAF1, MEA1, SUMO2, PIP4K2C, TAF12, GADD45A, ATP6V1G1, ZNF518B, SMAD3, EXO5, IGF2BP2, ARHGEF6, MYO5A, IFT22, ITM2B, TUBA1A, MYOF, FANCI, HMGN2, WDR11, CCN2,
KIF23, STIM1, NFKBIA, SYNJ2, NXPH2, OPTN, TM2D3, GDE1, PPL, TDRP, C6orf47, KIF13A, GLYAT, TBCB, RIPK1, NXPE3, TMEM9B, DENND10, LRFN5, ASCC1, CISD1, CTSH, TRNP1, PPFIA1, MED29,
RECQL, GJD3, PRPS1L1, MTCH2, FAM120B, AFAP1L2, EMD, JUN, TGIF1, YWHAQ, ARL3, GPRC5A, SNAP91, LYST, ANXA4, SMAD2, PHACTR4, TNNT1, SEPTIN10, MTCH1, ABR, SOX21, HNRNPF, EMB, PAF1,
BANF1, ADAM19, BCL10, MDH1, ATP5ME, THSD4, EID2B, SQOR, POPDC1, VCF1, VPS29, CHST15, COPS8, CCDC88B, ZBTB5, BMERB1, ARHGEF5, MCM3, TRIM26, BUB3, DNAJC8, EML1, ID1, ADORA2B, MYH10,
MAGED2, GNA12, ARL4C, MAD2L1BP, SNX3, M6PR, MRPS16, GTF3C6, ZNF217, DKK3, PKIA, ATP6V0E1, EOMES, NAT8, ABHD11, CALCOCO2, TSPAN15, TSPAN13, HPS1, SLC26A2, ATG4A, PBX3, ANAPC16, KCNK6, ANXA7,
RPL27A, ARNT2, JCAD, SDCBP, ROBO1, PLAU, DENND3, ASAP2, NDUFB1, TM4SF18, PLAC8, ECHDC1, MMP24OS, KIF3C, EHD4, CD9, LANCL2, TIAM2, WTIP, TBC1D12, ZNF532, KRT18, DECR1, ABHD2, MMP2,
HJURP, UBE2Z, GTF2H5, UBE2A, TRIM5, IGF2BP1, PGP, PPP1R8, FEN1, SESTD1, SDK1, MYL12A, ZNF365, HACD2, CDPF1, TPM3, IFIT1, ZWINT, WWC2, ATG5, BMPR1A, ELFN1, TLCD1, TRPA1, H2AC6,
B3GNT7, NEK11, OAT, COX17, PDE7A, SELENOS, SLN, PDLIM1, CDCA7, PCDH20, VAX1, CCL2, NBPF1, ASXL1, CDH2, REEP5, HOXB3, DNMBP, TAFAZZIN, CREB3L4, DAPK2, TP53, SEC14L1, RASL11A, MLF1,
ETS2, CAV1, MYPN, CASP3, TPM1, NT5C2, ARSJ, RIPOR3, BAIAP2L1, NCOA2, KIAA0319, FLG, NDUFB4, NT5E, TCF7, EEIG1, UPP1, SNAP29, TOMM5, CDK2AP1, ASAP1, PSMB7, WDR76, RNF25, TRIO,
COX7A2, PXDC1, KCNMA1, IL17RB, ARSI, EPHB2, TYMS, HABP4, NGRN, STAT5B, SPSB1, FBXO17, HNRNPH2, CARS1, TCF19, NAV2, NCAPG2, CLN3, HLA-E, TRO, GRIN2A, RNF5, TFAP2C, HDAC9, FKBP1B,
PTPRJ, DYNLT1, TJP2, JAM3, RPP21, CD68, UFD1, GSTO1, SZRD1, SMAD4, B2M, DYNLL1, CD2BP2, COPS5, FAM50A, ANKRD33B, UQCC2, AKIP1, TIMM8B, NCOA4, RPL11, DUSP12, SDC4, PRSS23, SSH1,
CTTN, ATP5MK, OSTM1, DYNLT2B, ACD, MRPL15, DNAH5, PCBD1, MYL6, PERP, SAP30BP, CLTA, ZNF780B, LGALS3, NKAIN2, TBC1D8, GPRIN2, ELOVL5, EPB41L4B, AFDN, MYL12B, STOM, COX7A2L, ATP8B1, DDAH2,
NCEH1, HOXB4, HMGB2, GGH, HOXB6, CTSB, BASP1, CYB5R2, CIB2, TCEAL6, VSTM1, PRAME, FADS2, GSTM3, MRPL20, NABP1, EOLA2, CLVS2, ATP8B3, TRIM69, PPIC, ELOC, WBP1L, RAB34, PDZD11,
SYNE2, PIK3CB, ADGRG6, PSENEN, CSRNP2, DKK1, CTPS1, GDF10, ELOVL2, TPRG1L, COPS3, FAABTP, CHMP2A, P3H2, SNF8, B3GNT5, SOBP, TRNAU1AP, YPEL5, ATP5MG, CENPVL3, ZNF641, SP3, TMEM14B, PSMD11,
HBEGF, RIPPLY2, SVIL, VPS35L, TAF10, HINT2, FRMD5, ZDHHC14, ASAH1, CRK, ALDH1A3, PAX2, CDC6, MYO6, HMOX1, GNG5, CEP85, PRR13, S100A6, NFKB2, CAPN12, STMN1, LSG1, SNX7, CYSTM1,
NDUFB5, SMAP1, YKT6, TSPAN5, SPATS2L, HSBP1, SLC38A1, NIT2, SPECC1, CXCL1, RACGAP1, SERINC1, LXN, VAMP7, PARD6B, SERPINE1, TGFBI, ONECUT3, FBXO27, TRIM21, VCL, NPBWR1, RPS20, SPDL1, FHL2,
RNF141, ARPC2, CACNG4, COPRS, ARPC3, GNB1, MTG1, BMP6, ZNF354A, TP53I3, COL5A2, KPNA1, MOB2

Down-regulated or lower (411):
AATF, ABCA2, ABCB6, ACSL5, ADAMTS14, ADCY7, ADGRL2, ADNP, AGAP1, AGPAT5, AK2, AK4, AKT3, ALDH18A1, ALDOC, ALG11, AMIGO2, ANKH, ARFGEF2, ARG2, ARIH2, ARL10, ARPP21, ATG2B, ATP5PB,
ATPAF1, ATRN, B4GALNT3, BCAR3, BCAT1, BIRC7, BRD3, BRIP1, BST2, BTBD3, C14orf132, C1D, C4BPA, CA12, CANX, CARM1, CBR1, CCAR2, CCDC88C, CCT3, CD177, CD55, CDK18, CDKN2A, CDKN2B,
CEBPB, CEP41, CGREF1, CHMP7, CIITA, CLDN12, CLEC1B, CLMP, CNIH3, CNKSR3, CNOT7, CNST, CNTN6, COG2, COL12A1, COQ8A, CORO2B, CPOX, CREG1, CRLS1, CSF1R, CSNK2A2, CSTF1, CTHRC1, CTNNB1,
CTSC, CXorf38, CYTIP, DBT, DCAF1, DCBLD2, DCP1A, DDB1, DDX10, DDX24, DDX27, DHRS3, DHX9, DISC1, DIXDC1, DLAT, DLST, DNAJC5, DNM1, DNMT1, DNMT3B, DOCK11, DOCK6, DPYD, DPYSL3,
DUSP12, DUSP6, DYRK2, EDEM1, EEIG2, EFTUD2, EGR1, EID1, EIF2AK4, EIF2D, EIF2S3, EIF3D, EPHB6, ERN1, ETV1, EVC2, F3, FAM120A, FAM167A, FAM9B, FAR2, FBXO41, FKBP4, FLNC, FRMD4A,
FTSJ3, FZD5, GALNT18, GART, GASK1B, GATA6, GCH1, GID8, GJA1, GLB1L2, GNAL, GNG11, GNL3, GPC6, GPCPD1, GPD2, GPRIN3, GPT2, GRB10, GRPEL1, GSPT1, H1-0, HAS2, HEATR1, HERC1,
HIF1A, HLA-DRB5, HNRNPA1, HNRNPM, HOMER2, HOOK2, HOXA3, IARS2, ID2, IGFBP3, IL20RA, IL7R, ILF3, INCENP, INHBA, ITGA2, JAG2, KAT6A, KCNH2, KCTD3, KDELR2, KDM5B, KLHL8, KRT7, LAMB1,
LAMC1, LAPTM4B, LARGE1, LARS1, LARS2, LBR, LFNG, LGALS12, LGR4, LIMCH1, LOX, LRATD2, LRP6, LRP8, LRRC8D, LSP1, LTA4H, MAK16, MAPK13, MBTPS2, MCL1, MDFIC, MEF2D, MEIS2, MEST,
MGST1, MINDY4, MLKL, MLLT6, MORC4, MPRIP, MRPS27, MRPS30, MSI2, MTDH, MTMR4, MTURN, MTUS1, MUC5B, MXI1, MYOM3, NAAA, NAMPT, NAT10, NCAM1, NDC1, NEK4, NES, NOB1, NOP56,
NR2F1, NSD3, NSMF, NSUN4, NUCKS1, NUMB, NUP133, NUP155, NUP205, NUP210, OSMR, OXCT1, OXSM, OXSR1, PABPC4, PARP1, PBX1, PCDH7, PCED1B, PCMTD2, PDIA6, PEG10, PEX5, PFKFB4, PFKM,
PGM2, PHGDH, PHLDA3, PLAT, PLEKHA4, PLEKHA5, PLPP6, PM20D1, PODXL2, POLR3E, PPP1R26, PPT1, PRICKLE2, PRKCA, PRKCH, PRMT5, PRPF38A, PRPS2, PSD3, PTPRG, PUS7, PYGL, RAB27B, RAI14, RASGRF2,
RDH10, RDH11, RMND5A, RNASE7, RNASET2, RND3, RNF144A, RNF24, RORB, RPE65, RPL14, RPL15, RPL23, RPL5, RPL9, RPS4X, RPS6, RPS6KA3, RPSA, RRBP1, RSBN1, RSL1D1, S1PR3, SACK1F, SAFB,
SAPCD2, SCCPDH, SEH1L, SELENOI, SEMA3A, SEMA6B, SERBP1, SERPINB9, SETD2, SGK1, SHC3, SINHCAF, SLC12A8, SLC16A1, SLC28A3, SLC2A1, SLC33A2, SLC38A1, SLC39A10, SLC44A1, SLC46A2, SLC5A3, SLC6A6, SLC7A11, SLC8A1,
SLITRK6, SMARCA4, SMARCC1, SMARCD2, SMIM29, SMYD3, SNCG, SNRPE, SNX30, SON, SORCS2, SOX12, SPOCK1, SPRY1, SPRY2, SPTSSA, SRPX, SSRP1, ST3GAL5, STAU1, STC1, STK35, STRA6, STYXL2, SUCNR1,
TAF1A, TANGO6, TBL1X, TCERG1, TCIM, TCN1, TCP11L2, TDRD15, TET2, TFPI, TGIF2, THRA, TIMM44, TMED10, TMEM209, TMEM33, TMEM9, TMEM91, TMEM98, TMPRSS3, TNFRSF10B, TNFRSF11B, TNFSF18, TNIK, TOMM20,
TOP1, TOP1MT, TPBG, TRAP1, TRRAP, TSPAN3, TSPAN9, TTC13, TTI1, TXLNG, TXNL4B, UBE2L6, UBE2O, UGT1A6, UNC13A, USP24, UTP20, VGF, VWA5A, WASL, WDR12, WDR3, WDR35, WDR47, WRNIP1,
XPOT, XRN2, YARS2, ZCCHC24, ZKSCAN1, ZMYND8, ZNF175, ZNF395, ZNF496, ZNF740, ZNF792

Set: GSE202434,GSE202438 7 V 1 TALAZOPARIB HUMAN
Study: GSE202434, GSE202438
